# CRCGN014_HEPG2_3H:G10

Organism: Homo sapiens
Source: Harmonizome dataset Carcinogenome Chemical Perturbation Carcinogenicity Signatures
Set type: small molecule perturbation
Association: gene-small molecule perturbation associations by differential expression of gene following small molecule perturbation
Measurement: gene expression by L1000 assay

UnTrt perturbation at 3 h in HEPG2 (Carcinogenome)

Increased expression (42):
- STAP2 (signal transducing adaptor family member 2)
- NOTCH1 (notch receptor 1)
- DYRK3 (dual specificity tyrosine phosphorylation regulated kinase 3)
- CASP2 (caspase 2)
- CSK (C-terminal Src kinase)
- CGRRF1 (cell growth regulator with ring finger domain 1)
- RRS1 (regulator of ribosome synthesis 1)
- TESK1 (testis associated actin remodelling kinase 1)
- EZH2 (enhancer of zeste 2 polycomb repressive complex 2 subunit)
- KIF20A (kinesin family member 20A)
- ABHD6 (abhydrolase domain containing 6, acylglycerol lipase)
- POLE2 (DNA polymerase epsilon 2, accessory subunit)
- CHN1 (chimerin 1)
- PACSIN3 (protein kinase C and casein kinase substrate in neurons 3)
- TXNL4B (thioredoxin like 4B)
- GPER1 (G protein-coupled estrogen receptor 1)
- GPATCH8 (G-patch domain containing 8)
- CCDC85B (coiled-coil domain containing 85B)
- ARMC6 (armadillo repeat containing 6)
- NFATC4 (nuclear factor of activated T cells 4)
- CCP110 (centriolar coiled-coil protein 110)
- TIMM17B (translocase of inner mitochondrial membrane 17B)
- GARRE1 (granule associated Rac and RHOG effector 1)
- TTC13 (tetratricopeptide repeat domain 13)
- TCTA (T cell leukemia translocation altered)
- BPHL (biphenyl hydrolase like)
- CKAP2 (cytoskeleton associated protein 2)
- ADAMTS13 (ADAM metallopeptidase with thrombospondin type 1 motif 13)
- MEST (mesoderm specific transcript)
- MTMR12 (myotubularin related protein 12)
- BAX (BCL2 associated X, apoptosis regulator)
- AMN (amnion associated transmembrane protein)
- SECTM1 (secreted and transmembrane 1)
- DCLRE1B (DNA cross-link repair 1B)
- FBXO31 (F-box protein 31)
- CREB3L4 (cAMP responsive element binding protein 3 like 4)
- DEK (DEK proto-oncogene)
- RALGAPB (Ral GTPase activating protein non-catalytic subunit beta)
- NECAB2 (N-terminal EF-hand calcium binding protein 2)
- AEN (apoptosis enhancing nuclease)
- UBE2A (ubiquitin conjugating enzyme E2 A)
- SCYL3 (SCY1 like pseudokinase 3)

Decreased expression (33):
- IARS2 (isoleucyl-tRNA synthetase 2, mitochondrial)
- CCNB2 (cyclin B2)
- ZNF586 (zinc finger protein 586)
- HACD3 (3-hydroxyacyl-CoA dehydratase 3)
- SLC5A6 (solute carrier family 5 member 6)
- CDC20 (cell division cycle 20)
- SNX11 (sorting nexin 11)
- CHMP4B (charged multivesicular body protein 4B)
- OXA1L (OXA1L mitochondrial inner membrane insertase)
- TM9SF3 (transmembrane 9 superfamily member 3)
- ZMIZ1 (zinc finger MIZ-type containing 1)
- DNAJC15 (DnaJ heat shock protein family (Hsp40) member C15)
- TM9SF2 (transmembrane 9 superfamily member 2)
- CDC25B (cell division cycle 25B)
- LSM5 (LSM5 homolog, U6 small nuclear RNA and mRNA degradation associated)
- LGR4 (leucine rich repeat containing G protein-coupled receptor 4)
- RALA (RAS like proto-oncogene A)
- ERBB2 (erb-b2 receptor tyrosine kinase 2)
- EPHX2 (epoxide hydrolase 2)
- SLC35F2 (solute carrier family 35 member F2)
- EFNB2 (ephrin B2)
- TTC17 (tetratricopeptide repeat domain 17)
- PECR (peroxisomal trans-2-enoyl-CoA reductase)
- ITK (IL2 inducible T cell kinase)
- BTNL8 (butyrophilin like 8)
- SLAMF1 (signaling lymphocytic activation molecule family member 1)
- PGAP4 (post-GPI attachment to proteins GalNAc transferase 4)
- ZWILCH (zwilch kinetochore protein)
- CCL23 (C-C motif chemokine ligand 23)
- STX4 (syntaxin 4)
- POLR2M (RNA polymerase II subunit M)
- TM4SF20 (transmembrane 4 L six family member 20)
- CCDC25 (coiled-coil domain containing 25)
